# terfenadine-2227

Organism: Homo sapiens
Source: Harmonizome dataset CMAP Signatures of Differentially Expressed Genes for Small Molecules
Set type: small molecule perturbation
Association: gene-small molecule associations by differential expression of gene following small molecule perturbation
Measurement: gene expression by microarray

Increased expression (98):
- ADPRM (ADP-ribose/CDP-alcohol diphosphatase, manganese dependent)
- ALOX15B (arachidonate 15-lipoxygenase type B)
- ARC (activity regulated cytoskeleton associated protein)
- ARL14 (ARF like GTPase 14)
- ATF3 (activating transcription factor 3)
- BCL6 (BCL6 transcription repressor)
- BDKRB2 (bradykinin receptor B2)
- BHLHE40 (basic helix-loop-helix family member e40)
- BIRC3 (baculoviral IAP repeat containing 3)
- CCNG2 (cyclin G2)
- CEMIP (cell migration inducing hyaluronidase 1)
- CGA (glycoprotein hormones, alpha polypeptide)
- CHAC1 (ChaC glutathione specific gamma-glutamylcyclotransferase 1)
- CLCN6 (Cl-/H+ antiporter 6)
- CPEB1 (cytoplasmic polyadenylation element binding protein 1)
- CXCL8 (C-X-C motif chemokine ligand 8)
- CYP1A1 (cytochrome P450 family 1 subfamily A member 1)
- CYP2C9 (cytochrome P450 family 2 subfamily C member 9)
- CYP3A5 (cytochrome P450 family 3 subfamily A member 5)
- DDIT3 (DNA damage inducible transcript 3)
- DDIT4 (DNA damage inducible transcript 4)
- DLX2 (distal-less homeobox 2)
- DNAJB9 (DnaJ heat shock protein family (Hsp40) member B9)
- DUSP1 (dual specificity phosphatase 1)
- DUSP10 (dual specificity phosphatase 10)
- DUSP4 (dual specificity phosphatase 4)
- DUSP5 (dual specificity phosphatase 5)
- DUSP6 (dual specificity phosphatase 6)
- EGR1 (early growth response 1)
- EGR2 (early growth response 2)
- EGR4 (early growth response 4)
- FOS (Fos proto-oncogene, AP-1 transcription factor subunit)
- FOSB (FosB proto-oncogene, AP-1 transcription factor subunit)
- GADD45A (growth arrest and DNA damage inducible alpha)
- GADD45B (growth arrest and DNA damage inducible beta)
- GEM (GTP binding protein overexpressed in skeletal muscle)
- H1-2 (H1.2 linker histone, cluster member)
- H2AC8 (H2A clustered histone 8)
- H2BC10 (H2B clustered histone 10)
- H2BC11 (H2B clustered histone 11)
- H2BC17 (H2B clustered histone 17)
- H2BC8 (H2B clustered histone 8)
- H3C2 (H3 clustered histone 2)
- H4C8 (H4 clustered histone 8)
- HBEGF (heparin binding EGF like growth factor)
- HERPUD1 (homocysteine inducible ER protein with ubiquitin like domain 1)
- HMGCS1 (3-hydroxy-3-methylglutaryl-CoA synthase 1)
- HMOX1 (heme oxygenase 1)
- HOXB2 (homeobox B2)
- HSD17B7 (hydroxysteroid 17-beta dehydrogenase 7)
- ICAM1 (intercellular adhesion molecule 1)
- ICOSLG (inducible T cell costimulator ligand)
- IER2 (immediate early response 2)
- IL21R (interleukin 21 receptor)
- INHBE (inhibin subunit beta E)
- INSIG1 (insulin induced gene 1)
- IRF1 (interferon regulatory factor 1)
- IRS2 (insulin receptor substrate 2)
- ISG20 (interferon stimulated exonuclease gene 20)
- ITGAM (integrin subunit alpha M)
- JUN (Jun proto-oncogene, AP-1 transcription factor subunit)
- JUND (JunD proto-oncogene, AP-1 transcription factor subunit)
- KLF10 (KLF transcription factor 10)
- KLF2 (KLF transcription factor 2)
- KLF6 (KLF transcription factor 6)
- KLHL24 (kelch like family member 24)
- LDLR (low density lipoprotein receptor)
- LOC157562
- LPIN1 (lipin 1)
- MAFF (MAF bZIP transcription factor F)
- MAPK7 (mitogen-activated protein kinase 7)
- MVD (mevalonate diphosphate decarboxylase)
- NF2 (NF2, moesin-ezrin-radixin like (MERLIN) tumor suppressor)
- NR4A1 (nuclear receptor subfamily 4 group A member 1)
- NR4A2 (nuclear receptor subfamily 4 group A member 2)
- NR4A3 (nuclear receptor subfamily 4 group A member 3)
- PBXIP1 (PBX homeobox interacting protein 1)
- PHLDA1 (pleckstrin homology like domain family A member 1)
- PMAIP1 (phorbol-12-myristate-13-acetate-induced protein 1)
- PPP1R15A (protein phosphatase 1 regulatory subunit 15A)
- RCAN1 (regulator of calcineurin 1)
- RELB (RELB proto-oncogene, NF-kB subunit)
- RGS2 (regulator of G protein signaling 2)
- RND1 (Rho family GTPase 1)
- S100A8 (S100 calcium binding protein A8)
- SAT1 (spermidine/spermine N1-acetyltransferase 1)
- SLC7A11 (solute carrier family 7 member 11)
- SLCO4C1 (solute carrier organic anion transporter family member 4C1)
- SOX9 (SRY-box transcription factor 9)
- SPRY4 (sprouty RTK signaling antagonist 4)
- TCIM (transcriptional and immune response regulator)
- TENT5C (terminal nucleotidyltransferase 5C)
- TEX14 (testis expressed 14, intercellular bridge forming factor)
- TNF (tumor necrosis factor)
- TNFAIP3 (TNF alpha induced protein 3)
- TPP1 (tripeptidyl peptidase 1)
- TRIB3 (tribbles pseudokinase 3)
- ZFP36 (ZFP36 zinc finger CCCH-type)

Decreased expression (100):
L2HGDH MBTD1 STARD3 TRMT2B CTNNB1 PRR14L BACE1 HELLS CDON NUP62CL AP3M2 NPTX1 CYP2R1 IFT54 CORT DLST TIMM50 EHHADH STIM1 SLC25A22 LRRC37A2 ZNF37BP KIF3A TDRD1 DSPP
ZNF480 GABRB2 SLC16A7 NIPAL2 ETAA1 RNF19A MANEA RAB11FIP5 XRCC2 SAYSD1 URB2 ZNF74 SLC16A6 STAB2 MSMB DLEU2 C5AR2 SUV39H2 MIS18BP1 GTF2H2B LOC257152 WDR3 C1orf105 WDR91 H1-3
FER ZNF770 CCNE2 BRINP3 PRR15L MPHOSPH8 GPR27 CCZ1B METTL8 SPACA9 PROS1 MRM1 ATAT1 SRD5A3 SIPA1 ADTRP CROT OSGEPL1 HOXA4 ZIC3 MGC12488 ADAM15 DCAF13 XYLT2 ENTPD5
SLC44A1 IPO8 CA2 PHEX CAMK1 ASAP1-IT1 RNASEL SLC9A2 IL17RA RANBP6 RAB30 LINC03124 GDAP1 KLHL27 POLL DTX2 EIF2S3 ZBTB6 GUSBP3 CPPED1 DNAJA4 EMSY OSMR STAG3L1 CHST10
